Organism: Homo sapiens
Source: CM4AI KOLF21J CRISPRi Gene Perturbation Atlas, Harmonizome

Up-regulated genes (195):
ABCG5, ABHD17C, ADI1, ADRA1B, AKR1B10, ALDH3A1, ALLC, ALOX15, ANKRD33, ANXA10, APH1A, APOL1, AQP1, ARX, ATG5, ATP6V1B1, BATF, BMP5, BOLA2B, BTG4, BTK, C1orf232, C1QTNF8, C7orf57, CALML4,
CALML5, CARNS1, CASD1, CCDC166, CCDC198, CCDC70, CCR8, CD244, CD248, CD8B, CD8B2, CDK17, CERKL, CFAP97D2, CGAS, CIDEA, CLEC2A, CTAGE4, CX3CL1, CYBB, DCAF4L1, DDTL, DEFB134, DES, DICER1,
DIO3, DMRTC1, DNAJC5G, DSG4, EBI3, EML1, EPPIN, EREG, ERICH4, FABP1, FAHD2B, FAM240A, FBLL1, FCHSD2, FNDC9, FOSB, FUNDC1, GARIN6, GBP1, GEMIN5, GFPT2, GINM1, GLE1, GOLGA8R, GP2,
GPAT2, GSTT2B, GSTT4, HK3, HPX, IL22RA2, IL5RA, IL6, IL9R, IQSEC3, ITPKA, KANK3, KCNF1, KCNK7, KHDC3L, KIAA1217, KIF25, KL, KLHL33, KRTAP5-11, LOC107986837, LOC122526780, LOC124901449, LRRC24, LRRC25,
LRRC46, LRRC74B, LTB, LYRM1, MAP2K2, MGAT4C, MGLL, MUC17, MYF6, MYL4, MYO15A, MYO1G, NAB1, NCKAP1L, NDST4, NDUFAF2, NDUFAF6, NKX2-6, NR1H4, NR1I3, NSG2, NWD2, NXPH3, OR13G1, OR1L8,
OR2B6, OR2J2, OR51A7, OR52P1, OR6F1, OTUD6A, PAM, PCDHA7, PCDHAC2, PCDHB10, PCDHGA4, PIH1D2, PIWIL1, PLA2G4E, PLIN1, PLXNB1, POU2AF1, PPIH, PRLHR, PRSS37, RAB31, RACK1, RESP18, RNF125, RNF224,
RNPEPL1, RS1, RSBN1, RSPO3, RTP3, SAMD11, SEPTIN12, SGCA, SH2B1, SHOX2, SLC30A2, SLC35B3, SLC35D3, SLC38A3, SLC6A7, SLC9A2, SNU13, SPACA5, SPMIP10, TAS2R31, TBC1D10C, TBC1D3I, TBX1, TBX3, TEX38,
TGFBI, TGM6, TM4SF20, TMEM132E, TMEM191B, TMEM71, TNFRSF9, TPPP, TRPV5, TYK2, TYR, VEGFB, VPS26C, VWA8, WNT10B, XCL1, XRCC4, YBX2, ZNF660, ZSCAN5B

Silenced gene: ZNF383
